# CPC002 PC3 24H-gw 0742-10.0

Organism: Homo sapiens
Source: Enrichr library LINCS L1000 Chem Pert
Set type: genes differentially expressed after treatment with a drug or compound
Resource: https://clue.io/

Up-regulated or higher (15):
- CAPZA2 (capping actin protein of muscle Z-line subunit alpha 2)
- CRY2 (cryptochrome circadian regulator 2)
- MEAK7 (MTOR associated protein MEAK7)
- APEH (acylaminoacyl-peptide hydrolase)
- ADRA1A (adrenoceptor alpha 1A)
- CYP3A43 (cytochrome P450 family 3 subfamily A member 43)
- BAZ2A (bromodomain adjacent to zinc finger domain 2A)
- B4GALT4 (beta-1,4-galactosyltransferase 4)
- ABHD2 (abhydrolase domain containing 2, acylglycerol lipase)
- ZNF451 (zinc finger protein 451)
- CREB3L1 (cAMP responsive element binding protein 3 like 1)
- ATG9A (autophagy related 9A)
- SHTN1 (shootin 1)
- DIPK2B (divergent protein kinase domain 2B)
- HEATR1 (HEAT repeat containing 1)

Down-regulated or lower (22):
ABR, ANK2, ANKRD2, ARHGAP25, ATXN1, BAIAP3, BCAR3, BHLHE40, CD33, CEP85, DENR, EIF3M, HFE, IDH2, IPO9, ITIH4, KIFBP, LSM14A, MTCL1, NPAS2, PPIA, SOS2
